Set: CPC006 A549 6H-hki-272-10.0
Species: Homo sapiens
Database: Enrichr library LINCS L1000 Chem Pert
Set type: genes differentially expressed after treatment with a drug or compound
Resource: https://clue.io/

Up-regulated or higher (82):
ABHD2, ACTG1, ADAM20, ADH5, AK2, ALOX5AP, ANKRA2, AP1S1, APC2, ARHGAP28, ASRGL1, ATP6V0E1, BATF, BEX4, BTBD2, C2CD5, C5, CA12, CACNA1D, CACYBP, CBFA2T2, CBLL1, CCHCR1, CCL25, CDC20,
CDH3, CDK10, CDK4, CHRDL1, CIZ1, CLEC4A, CLPX, CLTA, COL1A1, COX5A, CR2, DDX31, DECR2, DHX38, DLGAP1, DLGAP4, DSG2, DUT, ECEL1, EMC8, EP400, EPPK1, EPRS1, ETV2, FAM182B,
FBXL12, GCLC, GLP2R, GMNN, GUCY1B1, GULP1, HEMK1, HNF4G, HOMER2, HUS1, IGHM, ITGA4, ITGB5, KLF3-AS1, LAMB4, MAGI1, MAIP1, MARS1, MPC2, MRM1, MVB12B, NAXD, NOTCH1, PPFIBP1, PTK2B,
SLC26A1, STK10, TAOK1, TMT1A, TRIM13, VWA7, XK

Down-regulated or lower (60):
CACNA1I, PEX5, RECK, ADCY2, GAPDH, ALX3, FMO2, GTF2E2, CLIC3, DUSP1, GCAT, DPF2, LAMA3, ABCA6, BLNK, CHN2, TMEM97, HLA-DMA, HLA-DPA1, AHNAK, IFNA2, ZNF813, ARHGAP25, ABHD2, BMAL1,
SPEN, LINC01565, CUL9, SMYD3, IPO9, AKT1, CD58, CCL5, LPGAT1, HDAC6, CHL1, MCTP1, CTTN, DOCK9, ACOT7, PTPN21, ADAMTS2, FKBP4, HESX1, BLOC1S1, CA4, ABCA5, CDKN2D, ASAH1, XBP1,
CRYGC, CAPN10, ARID5B, CALM1, NR0B2, C2, ATXN1, AQP1, DEPDC5, ADK
